Set: SA-1459173
Species: Homo sapiens
Database: Harmonizome dataset LINCS L1000 CMAP Chemical Perturbation Consensus Signatures
Set type: small molecule perturbation
Association: gene-small molecule associations by differential expression of gene following small molecule perturbation
Measurement: gene expression by L1000 assay

Decreased expression (1):
PARP2
